Organism: Homo sapiens
Source: BioGRID ORCS
Library: CRISPRn (Hundley, 2021) (CRISPRn, knockout, Cas9)
Format: Pool, positive and negative selection
Genes scored: 697
Analysis: Log2 Fold Change (L2FC)
Hit criterion: Score.1 (Log2FC) <= -0.3 AND Score.2 (p-Value) <= 0.01 OR Score.1 (Log2FC) >= 0.3 AND Score.2 (p-Value) <= 0.01
Study: Hundley FV (2021), PMID 33539788

Hits (18):
- TRIP12 (thyroid hormone receptor interactor 12): Log2FC -0.664
- FBXW7 (F-box and WD repeat domain containing 7): Log2FC -0.441
- USP7 (ubiquitin specific peptidase 7): Log2FC -0.415
- ARMC5 (armadillo repeat containing 5): Log2FC -0.408
- ZBTB24 (zinc finger and BTB domain containing 24): Log2FC -0.401
- DCAF5 (DDB1 and CUL4 associated factor 5): Log2FC -0.367
- LRRC41 (leucine rich repeat containing 41): Log2FC -0.343
- MIB1 (MIB E3 ubiquitin protein ligase 1): Log2FC -0.318
- KCTD10 (potassium channel tetramerization domain containing 10): Log2FC -0.312
- ZBTB2 (zinc finger and BTB domain containing 2): Log2FC 0.317
- TRIM73 (tripartite motif containing 73): Log2FC 0.321
- TRIM37 (tripartite motif containing 37): Log2FC 0.363
- UBE3D (ubiquitin protein ligase E3D): Log2FC 0.389
- PCGF5 (polycomb group ring finger 5): Log2FC 0.39
- ZBTB17 (zinc finger and BTB domain containing 17): Log2FC 0.424
- FBXW11 (F-box and WD repeat domain containing 11): Log2FC 0.488
- VHL (von Hippel-Lindau tumor suppressor): Log2FC 0.507
- SKP2 (S-phase kinase associated protein 2): Log2FC 0.65

Screen: Increased/decreased drug resistance in HAP-1, Pladienolide B (PladB) 10 nM
The authors screened for human ubiquitin pathway genes, including 629 E3 ubiquitin ligases and 56 deubiquitinating enzymes (DUBs), whose knockout led to increased resistance to the specified drug (positive log2fc) or increased sensitivity to the drug (negative log2fc).|Biological process: Transcription/RNA processing
Cells: HAP-1 (Chronic Myelogenous Leukemia Cell Line)
Setup: Drug Exposure, 8 Days, Pladienolide B (PladB) 10 nM
Phenotype: response to chemicals
